Gene set: Procainamide (hydrochloride)_H4
Species: Homo sapiens
Database: Harmonizome dataset Tahoe Therapeutics Tahoe 100M Perturbation Atlas
Description: Procainamide (hydrochloride) perturbation in H4 cell line (Tahoe Therapeutics)
Set type: drug perturbation
Association: gene-drug perturbation associations by differential expression of gene following drug perturbation
Measurement: gene expression by RNA-seq

Increased expression (100):
- IGFBP3 (insulin like growth factor binding protein 3)
- HSP90AB1 (heat shock protein 90 alpha family class B member 1)
- FAM13A (family with sequence similarity 13 member A)
- HILPDA (hypoxia inducible lipid droplet associated)
- EGFR (epidermal growth factor receptor)
- CXCL8 (C-X-C motif chemokine ligand 8)
- AKAP12 (A-kinase anchoring protein 12)
- GOLGA4 (golgin A4)
- P4HA1 (prolyl 4-hydroxylase subunit alpha 1)
- RPS2 (ribosomal protein S2)
- MXI1 (MAX interactor 1, dimerization protein)
- UBA6 (ubiquitin like modifier activating enzyme 6)
- CADM1 (cell adhesion molecule 1)
- SRP54 (signal recognition particle 54)
- MMP12 (matrix metallopeptidase 12)
- SET (SET nuclear proto-oncogene)
- LCORL (ligand dependent nuclear receptor corepressor like)
- SEC24A (SEC24 homolog A, COPII component)
- PDIA3 (protein disulfide isomerase family A member 3)
- SLC2A3 (solute carrier family 2 member 3)
- P4HB (prolyl 4-hydroxylase subunit beta)
- NPM1 (nucleophosmin 1)
- SETD5 (SET domain containing 5)
- YWHAE (tyrosine 3-monooxygenase/tryptophan 5-monooxygenase activation protein epsilon)
- DEPP1 (DEPP autophagy regulator 1)
- PLIN2 (perilipin 2)
- TRA2A (transformer 2 alpha homolog)
- DDIT4 (DNA damage inducible transcript 4)
- PDIA6 (protein disulfide isomerase family A member 6)
- PNISR (PNN interacting serine and arginine rich protein)
- MSN (moesin)
- GFPT1 (glutamine--fructose-6-phosphate transaminase 1)
- HELZ (helicase with zinc finger)
- ANP32B (acidic nuclear phosphoprotein 32 family member B)
- RPS12 (ribosomal protein S12)
- ADM (adrenomedullin)
- NUP58 (nucleoporin 58)
- INSIG2 (insulin induced gene 2)
- TMF1 (TATA element modulatory factor 1)
- RARS1 (arginyl-tRNA synthetase 1)
- ANXA5 (annexin A5)
- ZNF395 (zinc finger protein 395)
- RACK1 (receptor for activated C kinase 1)
- RPL21 (ribosomal protein L21)
- CNOT2 (CCR4-NOT transcription complex subunit 2)
- ERRFI1 (ERBB receptor feedback inhibitor 1)
- UBE2B (ubiquitin conjugating enzyme E2 B)
- PPP1R15A (protein phosphatase 1 regulatory subunit 15A)
- TPM3 (tropomyosin 3)
- STC1 (stanniocalcin 1)
- COPB1 (coat protein complex I subunit beta 1)
- MIMS1 (mitochondrial inner membrane structural 1)
- MAP2K1 (mitogen-activated protein kinase kinase 1)
- KMT2A (lysine methyltransferase 2A)
- USP3 (ubiquitin specific peptidase 3)
- RAB8B (RAB8B, member RAS oncogene family)
- TTC3 (tetratricopeptide repeat domain 3)
- CYLD (CYLD lysine 63 deubiquitinase)
- MTDH (metadherin)
- RLF (RLF zinc finger)
- CSTB (cystatin B)
- SPAG9 (sperm associated antigen 9)
- SUCO (SUN domain containing ossification factor)
- HDGF (heparin binding growth factor)
- FSCN1 (fascin actin-bundling protein 1)
- ERO1A (endoplasmic reticulum oxidoreductase 1 alpha)
- HSPD1 (heat shock protein family D (Hsp60) member 1)
- RELCH (RAB11 binding and LisH domain, coiled-coil and HEAT repeat containing)
- HYCC1 (hyccin PI4KA lipid kinase complex subunit 1)
- NEDD4 (NEDD4 E3 ubiquitin protein ligase)
- SEPTIN2 (septin 2)
- EIF3B (eukaryotic translation initiation factor 3 subunit B)
- KMT2C (lysine methyltransferase 2C)
- SLC44A1 (solute carrier family 44 member 1)
- SBF2 (SET binding factor 2)
- WDR45B (WD repeat domain 45B)
- CHD1 (chromodomain helicase DNA binding protein 1)
- KDELR1 (KDEL endoplasmic reticulum protein retention receptor 1)
- ADARB1 (adenosine deaminase RNA specific B1)
- RPS8 (ribosomal protein S8)
- KDELR2 (KDEL endoplasmic reticulum protein retention receptor 2)
- BIRC6 (baculoviral IAP repeat containing 6)
- FHIP1A (FHF complex subunit HOOK interacting protein 1A)
- TBC1D23 (TBC1 domain family member 23)
- TOP2A (DNA topoisomerase II alpha)
- CD109 (CD109 molecule)
- RAI1 (retinoic acid induced 1)
- LAMB1 (laminin subunit beta 1)
- CCDC14 (coiled-coil domain containing 14)
- GNAI3 (G protein subunit alpha i3)
- RAB7A (RAB7A, member RAS oncogene family)
- QKI (QKI, KH domain containing RNA binding)
- WDR43 (WD repeat domain 43)
- GIGYF2 (GRB10 interacting GYF protein 2)
- EIF2A (eukaryotic translation initiation factor 2A)
- C1orf21 (chromosome 1 open reading frame 21)
- FGFR1 (fibroblast growth factor receptor 1)
- RNF145 (ring finger protein 145)
- DDX3Y (DEAD-box helicase 3 Y-linked)
- RPS6 (ribosomal protein S6)

Decreased expression (100):
- GAPDH (glyceraldehyde-3-phosphate dehydrogenase)
- MT2A (metallothionein 2A)
- FTL (ferritin light chain)
- COL6A3 (collagen type VI alpha 3 chain)
- NALF1 (NALCN channel auxiliary factor 1)
- ASPH (aspartate beta-hydroxylase)
- SLC7A11 (solute carrier family 7 member 11)
- TMSB10 (thymosin beta 10)
- CD44 (CD44 molecule (IN blood group))
- VIM (vimentin)
- PDE4D (phosphodiesterase 4D)
- HLA-B (major histocompatibility complex, class I, B)
- LOC112694756 (uncharaterized LOC112694756)
- RPLP1 (ribosomal protein lateral stalk subunit P1)
- HSPA5 (heat shock protein family A (Hsp70) member 5)
- TXNRD1 (thioredoxin reductase 1)
- NLGN1 (neuroligin 1)
- OSMR (oncostatin M receptor)
- ATXN1 (ataxin 1)
- GLIS3 (GLIS family zinc finger 3)
- HNRNPA2B1 (heterogeneous nuclear ribonucleoprotein A2/B1)
- ZBTB20 (zinc finger and BTB domain containing 20)
- MAP1B (microtubule associated protein 1B)
- EXT1 (exostosin glycosyltransferase 1)
- FN1 (fibronectin 1)
- RPL35A (ribosomal protein L35a)
- RPL28 (ribosomal protein L28)
- KYNU (kynureninase)
- FNDC3B (fibronectin type III domain containing 3B)
- MT1X (metallothionein 1X)
- ZC3HAV1 (zinc finger CCCH-type containing, antiviral 1)
- EGR1 (early growth response 1)
- VCL (vinculin)
- ACTN4 (actinin alpha 4)
- SEMA3A (semaphorin 3A)
- NAMPT (nicotinamide phosphoribosyltransferase)
- RPL34 (ribosomal protein L34)
- RUNX1 (RUNX family transcription factor 1)
- SLC38A2 (solute carrier family 38 member 2)
- RPS19 (ribosomal protein S19)
- IMMP2L (inner mitochondrial membrane peptidase subunit 2)
- CALN1 (calneuron 1)
- NFE2L2 (NFE2 like bZIP transcription factor 2)
- PTK2 (protein tyrosine kinase 2)
- HNRNPH1 (heterogeneous nuclear ribonucleoprotein H1)
- PHF14 (PHD finger protein 14)
- GRB10 (growth factor receptor bound protein 10)
- NAV2 (neuron navigator 2)
- IQCJ-SCHIP1 (IQCJ-SCHIP1 readthrough)
- ZFAND3 (zinc finger AN1-type containing 3)
- SMYD3 (SET and MYND domain containing 3)
- NF1 (neurofibromin 1)
- RPS13 (ribosomal protein S13)
- FER (FER tyrosine kinase)
- TNNC1 (troponin C1, slow skeletal and cardiac type)
- FBXL17 (F-box and leucine rich repeat protein 17)
- MCTP2 (multiple C2 and transmembrane domain containing 2)
- WWTR1 (WW domain containing transcription regulator 1)
- AHR (aryl hydrocarbon receptor)
- TRIO (trio Rho guanine nucleotide exchange factor)
- RNF216 (ring finger protein 216)
- NAV1 (neuron navigator 1)
- HIF1A (hypoxia inducible factor 1 subunit alpha)
- AHNAK (AHNAK nucleoprotein)
- ITGA3 (integrin subunit alpha 3)
- NCOA7 (nuclear receptor coactivator 7)
- LPP (LIM domain containing preferred translocation partner in lipoma)
- TIMP1 (TIMP metallopeptidase inhibitor 1)
- CDK14 (cyclin dependent kinase 14)
- IGF2BP3 (insulin like growth factor 2 mRNA binding protein 3)
- PKM (pyruvate kinase M1/2)
- ZSWIM6 (zinc finger SWIM-type containing 6)
- MYCBP2 (MYC binding protein 2)
- EXOC6B (exocyst complex component 6B)
- STK17A (serine/threonine kinase 17a)
- PHLDA1 (pleckstrin homology like domain family A member 1)
- SERPINE1 (serpin family E member 1)
- N4BP2L2 (NEDD4 binding protein 2 like 2)
- RNF213 (ring finger protein 213)
- NPAS2 (neuronal PAS domain protein 2)
- TEAD1 (TEA domain transcription factor 1)
- ANTXR2 (ANTXR cell adhesion molecule 2)
- ITGA2 (integrin subunit alpha 2)
- SMC4 (structural maintenance of chromosomes 4)
- IFI16 (interferon gamma inducible protein 16)
- METTL15 (methyltransferase 15, mitochondrial 12S rRNA N4-cytidine)
- SH3KBP1 (SH3 domain containing kinase binding protein 1)
- WWOX (WW domain containing oxidoreductase)
- PTPRG (protein tyrosine phosphatase receptor type G)
- ENO2 (enolase 2)
- DST (dystonin)
- OR51B5 (olfactory receptor family 51 subfamily B member 5)
- NAV3 (neuron navigator 3)
- TPT1 (tumor protein, translationally-controlled 1)
- ROBO2 (roundabout guidance receptor 2)
- HLCS (holocarboxylase synthetase)
- RPS21 (ribosomal protein S21)
- BPTF (bromodomain PHD finger transcription factor)
- HIBADH (3-hydroxyisobutyrate dehydrogenase)
- TGFBI (transforming growth factor beta induced)
